# CPC006 A549 24H-BRD-K73261812-10.0

Organism: Homo sapiens
Source: Enrichr library LINCS L1000 Chem Pert
Set type: genes differentially expressed after treatment with a drug or compound
Resource: https://clue.io/

Up-regulated or higher (70):
- STX1A (syntaxin 1A)
- ADAM28 (ADAM metallopeptidase domain 28)
- CROCC (ciliary rootlet coiled-coil, rootletin)
- NPRL3 (NPR3 like, GATOR1 complex subunit)
- TGFB2 (transforming growth factor beta 2)
- ARID5A (AT-rich interaction domain 5A)
- BCLAF1 (BCL2 associated transcription factor 1)
- IKBKB (inhibitor of nuclear factor kappa B kinase subunit beta)
- NAV2 (neuron navigator 2)
- ATP6V1C1 (ATPase H+ transporting V1 subunit C1)
- GREM2 (gremlin 2, DAN family BMP antagonist)
- SOS2 (SOS Ras/Rho guanine nucleotide exchange factor 2)
- FOXC2 (forkhead box C2)
- BTF3P11 (basic transcription factor 3 pseudogene 11)
- ID2 (inhibitor of DNA binding 2)
- CCDC22 (CCC complex scaffolding subunit CCDC22)
- CORIN (corin, serine peptidase)
- ARHGAP28 (Rho GTPase activating protein 28)
- FAM13B (family with sequence similarity 13 member B)
- ADCY2 (adenylate cyclase 2)
- DHTKD1 (dehydrogenase E1 and transketolase domain containing 1)
- INF2 (inverted formin 2)
- ANP32A (acidic nuclear phosphoprotein 32 family member A)
- ATXN10 (ataxin 10)
- CYP2W1 (cytochrome P450 family 2 subfamily W member 1)
- GRID2 (glutamate ionotropic receptor delta type subunit 2)
- LSM14A (LSM14A mRNA processing body assembly factor)
- DDX31 (DEAD-box helicase 31)
- CREB1 (cAMP responsive element binding protein 1)
- CEP72 (centrosomal protein 72)
- CYP51A1 (cytochrome P450 family 51 subfamily A member 1)
- CAPZB (capping actin protein of muscle Z-line subunit beta)
- AMDHD2 (amidohydrolase domain containing 2)
- BRD4 (bromodomain containing 4)
- SKIC2 (SKI2 subunit of superkiller complex)
- SLC5A6 (solute carrier family 5 member 6)
- PPP1R7 (protein phosphatase 1 regulatory subunit 7)
- ZNF512B (zinc finger protein 512B)
- ASRGL1 (asparaginase and isoaspartyl peptidase 1)
- DBH (dopamine beta-hydroxylase)
- ERG (ETS transcription factor ERG)
- SNCA (synuclein alpha)
- HSD17B11 (hydroxysteroid 17-beta dehydrogenase 11)
- DRD2 (dopamine receptor D2)
- SLC27A3 (solute carrier family 27 member 3)
- XPNPEP2 (X-prolyl aminopeptidase 2)
- IFI44L (interferon induced protein 44 like)
- ALMS1 (ALMS1 centrosome and basal body associated protein)
- HEMK1 (HemK methyltransferase 1, mitochondrial release factors N(5)-glutamine)
- CDC14A (cell division cycle 14A)
- DNAJC9 (DnaJ heat shock protein family (Hsp40) member C9)
- MNAT1 (MNAT1 component of CDK activating kinase)
- C11orf71 (chromosome 11 open reading frame 71)
- GBE1 (1,4-alpha-glucan branching enzyme 1)
- ITGA8 (integrin subunit alpha 8)
- TRIM13 (tripartite motif containing 13)
- THAP11 (THAP domain containing 11)
- C5 (complement C5)
- CRTC1 (CREB regulated transcription coactivator 1)
- MBNL1 (muscleblind like splicing regulator 1)
- HDC (histidine decarboxylase)
- FFAR2 (free fatty acid receptor 2)
- CDHR1 (cadherin related family member 1)
- CEP83 (centrosomal protein 83)
- KCNK5 (potassium two pore domain channel subfamily K member 5)
- CYLD (CYLD lysine 63 deubiquitinase)
- ADH5 (alcohol dehydrogenase 5 (class III), chi polypeptide)
- C2CD5 (C2 calcium dependent domain containing 5)
- CDH3 (cadherin 3)
- FBXO11 (F-box protein 11)

Down-regulated or lower (51):
ZC3H7B, EGFR, NR0B1, COPS8, CALU, DPY19L1, DTNB, APOOL, CIZ1, AAK1, DAXX, ANO3, NRG1, KIT, EFCAB11, BMAL1, AKAP10, AMPD2, APOA1, COPS7B, AAGAB, CLIC1, IFFO1, ART1, TP53BP2,
PLEKHH3, CD164, DNTTIP2, MYDGF, ALDH1A2, AKR1C1, KCND3, KRTAP9-9, PRC1, ATG3, KIR2DS5, CD1B, BCAT1, HBS1L, AKIRIN2-AS1, CACNB1, WWC2, GPD2, AMPD1, AKAP1, DUSP7, ACOX1, OXCT1, EPAS1, NR0B2,
BABAM2
